Silenced gene: MAPK9
Species: Homo sapiens
Database: CM4AI KOLF21J CRISPRi Gene Perturbation Atlas, Harmonizome

Up-regulated genes (288):
ABCA9 ACTB ACTC1 ADAMTSL2 ADAP1 ADCY4 ADRB2 ADTRP AKR1A1 ALAS2 ALDH1A1 ALDH3B1 ANGPT1 ANXA2R APBB1IP APOA5 AQP9 ARHGEF37 ARL6IP5 ARMCX5-GPRASP2 ART4 ASMT ATAD3C ATP8B3 B3GNT8
B4GALNT2 BBS4 BCKDHA BTBD16 BTN1A1 C10orf105 C19orf53 C19orf73 C1orf21 C1QL1 C6orf47 C8orf90 CALD1 CARNS1 CATSPERT CCDC154 CCDC188 CCDC63 CCR6 CD63 CD86 CDH13 CDK6 CELF2 CENPVL3
CEP164 CH25H CHL1 CIMAP1D CLEC20A CLPSL1 CLTRN CORO6 CRB1 CRYBA4 CST1 CTSW DAO DCTN3 DDI2 DHPS DNAAF10 DNAH1 DNAJB7 DNM2 DOC2B DPPA3 DYNLL1 ECE2 ELMOD3
EMC1 ENTPD8 ERMN EXOC3L1 FAM167B FAM181B FAM240C FDX2 FGF6 FIBIN FMO5 FNDC8 GABRD GAS2L2 GBX1 GDF7 GDF9 GDNF GJB1 GLYATL1B GOLGA6L7 GOLGA8J GOLGA8K GOLGA8T GP1BB
GSTT2B GUCY1A1 HBA2 HEPH HES4 HLA-G HOGA1 HOXD13 HRCT1 HTR4 IFI16 IFIT2 IGFL3 IL11 IL12A IL19 IL22RA1 IQUB IRS2 ISL1 ITPKA KCNC2 KCNH3 KCNS1 KISS1
KLHL10 KRT15 KRT17 LAMTOR4 LCN10 LGALS1 LIN7A LOC124902436 LOC124903233 LST1 LY6H LYL1 MAGED4 MAP1LC3A MB MEIG1 MINDY4B MOG MPL MRC1 MROH1 MS4A15 MXI1 MYL7 MYMX
MYO7A MYOM3 NANOS2 NAT16 NBEAL1 NCF1 NKX2-5 NLRC3 NOX3 NPIPA9 NRDE2 NTSR1 NUDT18 NYAP2 OAS3 OCSTAMP OOSP3 OR12D2 OR2A5 OR2B6 OR2T8 OR52L1 ORAI3 OSGIN1 OTUD4
OVCH1 P2RY2 PA2G4 PARD6B PCDHA2 PCDHB12 PCDHGA12 PCDHGB1 PDE8A PGAM2 PGBD4 PGLYRP2 PGM1 PGR PHLDB1 PIK3C2B PIP PLA2G12B PLN PNMA8B POPDC2 PPP1R1B PPP2R2A PRB2 PRDM6
PRH1-TAS2R14 PROB1 PRR22 PRSS50 PTGS2 PTX3 PVALEF QARS1 RAB11FIP4 RAB7B RALYL RASGRP3 RASSF10 REP15 RIOK2 RNF186 ROBO4 RPL12 RPL18 RPL39L RPS10 RPS15 RTBDN RTP1 SAMD11
SCG2 SF3A1 SGCA SGSM2 SH2D7 SH3RF3 SHCBP1L SHE SIGLEC15 SLC17A8 SLC22A14 SLC2A8 SLC38A8 SLC47A2 SLC67A1 SLC8A3 SLFN12L SPATA22 SPI1 SPRR2F SSC5D SSTR1 SUN3 TAPBPL TBC1D28
TBX20 TBXA2R TCEA3 TEX29 TG TGFB3 THRSP TICAM1 TM4SF1 TMEM190 TMEM233 TMEM31 TMEM45B TMEM92 TMOD1 TNIP1 TRPM8 TTC34 TUBA4B TUBB3 UBQLNL ULBP3 ULK3 USP6NL VAV1
VWA3A VWC2L WFDC1 WWC1 XIRP2 YARS1 ZGRF1 ZNF284 ZNF326 ZNF385D ZNF541 ZNF576 ZNF7
